Organism: Homo sapiens
Source: Enrichr library LINCS L1000 Chem Pert
Set type: genes differentially expressed after treatment with a drug or compound
Resource: https://clue.io/

Up-regulated or higher (22):
ABHD6 AFF1 CCL2 CSK DTNA DUSP6 HAVCR1 HILPDA IGHM INTS9 JMJD7 KAT8 KDM5B LAMB4 MEIS3P1 MTMR7 NBR1 NCR1 NCR3 POLR2I PPIA PRPF4

Down-regulated or lower (9):
- ADCK2 (aarF domain containing kinase 2)
- ASMT (acetylserotonin O-methyltransferase)
- CACNA1I (calcium voltage-gated channel subunit alpha1 I)
- CCDC25 (coiled-coil domain containing 25)
- CD33 (CD33 molecule)
- ESRRA (estrogen related receptor alpha)
- GYG2 (glycogenin 2)
- HADHB (hydroxyacyl-CoA dehydrogenase trifunctional multienzyme complex subunit beta)
- ZNF91 (zinc finger protein 91)

Gene list: CPC020 A375 6H-meropenem-10.0
